Temsirolimus_Hs 766T
Homo sapiens, Harmonizome dataset Tahoe Therapeutics Tahoe 100M Perturbation Atlas

Temsirolimus perturbation in Hs 766T cell line (Tahoe Therapeutics)

Set type: drug perturbation
Association: gene-drug perturbation associations by differential expression of gene following drug perturbation
Measurement: gene expression by RNA-seq

Increased expression (100):
- NAV2 (neuron navigator 2)
- SOD2 (superoxide dismutase 2)
- INTS6 (integrator complex subunit 6)
- FTH1 (ferritin heavy chain 1)
- HIVEP2 (HIVEP zinc finger 2)
- FNIP1 (folliculin interacting protein 1)
- MYOF (myoferlin)
- PLEC (plectin)
- NRIP1 (nuclear receptor interacting protein 1)
- MBNL2 (muscleblind like splicing regulator 2)
- SMAD3 (SMAD family member 3)
- ABTB2 (ankyrin repeat and BTB domain containing 2)
- FNDC3B (fibronectin type III domain containing 3B)
- CEMIP (cell migration inducing hyaluronidase 1)
- IFIT2 (interferon induced protein with tetratricopeptide repeats 2)
- HSPA8 (heat shock protein family A (Hsp70) member 8)
- ZNF638 (zinc finger protein 638)
- ITCH (itchy E3 ubiquitin protein ligase)
- CNNM2 (cyclin and CBS domain divalent metal cation transport mediator 2)
- KDM6A (lysine demethylase 6A)
- SPAG9 (sperm associated antigen 9)
- TMEM65 (transmembrane protein 65)
- USP34 (ubiquitin specific peptidase 34)
- HMGA2 (high mobility group AT-hook 2)
- LCOR (ligand dependent nuclear receptor corepressor)
- MEGF6 (multiple EGF like domains 6)
- MKLN1 (muskelin 1)
- USP9X (ubiquitin specific peptidase 9 X-linked)
- ARRDC3 (arrestin domain containing 3)
- FRMD6 (FERM domain containing 6)
- RERE (arginine-glutamic acid dipeptide repeats)
- HIVEP1 (HIVEP zinc finger 1)
- ATP9A (ATPase phospholipid transporting 9A)
- ZCCHC7 (zinc finger CCHC-type containing 7)
- FMNL2 (formin like 2)
- ERBIN (erbb2 interacting protein)
- PELI2 (pellino E3 ubiquitin protein ligase family member 2)
- DENND4C (DENN domain containing 4C)
- ITPR3 (inositol 1,4,5-trisphosphate receptor type 3)
- GCNT2 (glucosaminyl (N-acetyl) transferase 2 (I blood group))
- MDM2 (MDM2 proto-oncogene)
- BIRC3 (baculoviral IAP repeat containing 3)
- KIAA1217 (KIAA1217)
- ZSWIM6 (zinc finger SWIM-type containing 6)
- USP53 (ubiquitin specific peptidase 53)
- IARS1 (isoleucyl-tRNA synthetase 1)
- EPAS1 (endothelial PAS domain protein 1)
- VPS41 (VPS41 subunit of HOPS complex)
- CNOT1 (CCR4-NOT transcription complex subunit 1)
- NFAT5 (nuclear factor of activated T cells 5)
- PRKAG2 (protein kinase AMP-activated non-catalytic subunit gamma 2)
- SPIRE1 (spire type actin nucleation factor 1)
- RASA3 (RAS p21 protein activator 3)
- IFRD1 (interferon related developmental regulator 1)
- N4BP2L2 (NEDD4 binding protein 2 like 2)
- GRB10 (growth factor receptor bound protein 10)
- TNKS2 (tankyrase 2)
- NEDD4L (NEDD4 like E3 ubiquitin protein ligase)
- KLHL24 (kelch like family member 24)
- LIFR (LIF receptor subunit alpha)
- ERRFI1 (ERBB receptor feedback inhibitor 1)
- DNAJC3 (DnaJ heat shock protein family (Hsp40) member C3)
- KIF16B (kinesin family member 16B)
- FAM3C (FAM3 metabolism regulating signaling molecule C)
- PFKFB2 (6-phosphofructo-2-kinase/fructose-2,6-biphosphatase 2)
- ELL2 (elongation factor for RNA polymerase II 2)
- MAGT1 (magnesium transporter 1)
- ATP6V1C1 (ATPase H+ transporting V1 subunit C1)
- UBN2 (ubinuclein 2)
- DAB2 (DAB adaptor protein 2)
- FAM13A (family with sequence similarity 13 member A)
- HSPA9 (heat shock protein family A (Hsp70) member 9)
- FAM219A (family with sequence similarity 219 member A)
- HSPH1 (heat shock protein family H (Hsp110) member 1)
- THRB (thyroid hormone receptor beta)
- ESYT2 (extended synaptotagmin 2)
- PDIA3 (protein disulfide isomerase family A member 3)
- CAMTA1 (calmodulin binding transcription activator 1)
- KDM4B (lysine demethylase 4B)
- ATXN7L1 (ataxin 7 like 1)
- RAD51B (RAD51 paralog B)
- TNRC6A (trinucleotide repeat containing adaptor 6A)
- OGDH (oxoglutarate dehydrogenase)
- HIPK3 (homeodomain interacting protein kinase 3)
- RND3 (Rho family GTPase 3)
- TBC1D8 (TBC1 domain family member 8)
- IGF1R (insulin like growth factor 1 receptor)
- PCCA (propionyl-CoA carboxylase subunit alpha)
- CDKN2A (cyclin dependent kinase inhibitor 2A)
- RREB1 (ras responsive element binding protein 1)
- DMTF1 (cyclin D binding myb like transcription factor 1)
- ABCA5 (ATP binding cassette subfamily A member 5)
- COPA (coat protein complex I subunit alpha)
- NFATC2 (nuclear factor of activated T cells 2)
- EPS8 (EGFR pathway substrate 8, signaling adaptor)
- PTEN (phosphatase and tensin homolog)
- RSAD2 (radical S-adenosyl methionine domain containing 2)
- ZC3H12C (zinc finger CCCH-type containing 12C)
- RFX2 (regulatory factor X2)
- TNS1 (tensin 1)

Decreased expression (100):
- TIMP3 (TIMP metallopeptidase inhibitor 3)
- FLNB (filamin B)
- CD55 (CD55 molecule (Cromer blood group))
- TPT1 (tumor protein, translationally-controlled 1)
- MT2A (metallothionein 2A)
- NDRG1 (N-myc downstream regulated 1)
- B2M (beta-2-microglobulin)
- IL1RAPL1 (interleukin 1 receptor accessory protein like 1)
- TMSB10 (thymosin beta 10)
- ENO1 (enolase 1)
- RPS6 (ribosomal protein S6)
- IFITM1 (interferon induced transmembrane protein 1)
- CLU (clusterin)
- PGK1 (phosphoglycerate kinase 1)
- PTMA (prothymosin alpha)
- DPYD (dihydropyrimidine dehydrogenase)
- CD44 (CD44 molecule (IN blood group))
- IFITM3 (interferon induced transmembrane protein 3)
- LOC112694756 (uncharaterized LOC112694756)
- RPS3 (ribosomal protein S3)
- RPLP2 (ribosomal protein lateral stalk subunit P2)
- RPS12 (ribosomal protein S12)
- RPS19 (ribosomal protein S19)
- RPL37A (ribosomal protein L37a)
- ANXA2 (annexin A2)
- PODXL (podocalyxin like)
- CAV1 (caveolin 1)
- LDHA (lactate dehydrogenase A)
- GAPDH (glyceraldehyde-3-phosphate dehydrogenase)
- BCL2L1 (BCL2 like 1)
- RPL11 (ribosomal protein L11)
- ITGA6 (integrin subunit alpha 6)
- RPL37 (ribosomal protein L37)
- RPS24 (ribosomal protein S24)
- RPS21 (ribosomal protein S21)
- PHLDB2 (pleckstrin homology like domain family B member 2)
- RPL35A (ribosomal protein L35a)
- HLA-B (major histocompatibility complex, class I, B)
- RPL12 (ribosomal protein L12)
- RPS13 (ribosomal protein S13)
- H1-0 (H1.0 linker histone)
- YWHAB (tyrosine 3-monooxygenase/tryptophan 5-monooxygenase activation protein beta)
- DDX60L (DExD/H-box 60 like)
- RPL26 (ribosomal protein L26)
- NAP1L1 (nucleosome assembly protein 1 like 1)
- RPS8 (ribosomal protein S8)
- LMNA (lamin A/C)
- RPL23 (ribosomal protein L23)
- CD9 (CD9 molecule)
- RPL13A (ribosomal protein L13a)
- ITGA3 (integrin subunit alpha 3)
- RACK1 (receptor for activated C kinase 1)
- SULF1 (sulfatase 1)
- ATP1B1 (ATPase Na+/K+ transporting subunit beta 1)
- LMO7 (LIM domain 7)
- GNAS (GNAS complex locus)
- CD59 (CD59 molecule (CD59 blood group))
- BCAR3 (BCAR3 adaptor protein, NSP family member)
- AHNAK (AHNAK nucleoprotein)
- PRSS23 (serine protease 23)
- RPL7A (ribosomal protein L7a)
- NRG1 (neuregulin 1)
- KCNK1 (potassium two pore domain channel subfamily K member 1)
- RPL30 (ribosomal protein L30)
- KRT17 (keratin 17)
- IFI6 (interferon alpha inducible protein 6)
- OSMR (oncostatin M receptor)
- EMP1 (epithelial membrane protein 1)
- RPS27 (ribosomal protein S27)
- SAMD9 (sterile alpha motif domain containing 9)
- TMSB4X (thymosin beta 4 X-linked)
- SH3BGRL3 (SH3 domain binding glutamate rich protein like 3)
- ST3GAL6 (ST3 beta-galactoside alpha-2,3-sialyltransferase 6)
- EXT1 (exostosin glycosyltransferase 1)
- RPL32 (ribosomal protein L32)
- RPL31 (ribosomal protein L31)
- ACTN4 (actinin alpha 4)
- RPL34 (ribosomal protein L34)
- IFI16 (interferon gamma inducible protein 16)
- RPLP1 (ribosomal protein lateral stalk subunit P1)
- APLP2 (amyloid beta precursor like protein 2)
- RPL35 (ribosomal protein L35)
- RPS14 (ribosomal protein S14)
- TSC22D1 (TSC22 domain family member 1)
- S100A9 (S100 calcium binding protein A9)
- FOXP1 (forkhead box P1)
- RPS25 (ribosomal protein S25)
- RPLP0 (ribosomal protein lateral stalk subunit P0)
- MECOM (MDS1 and EVI1 complex locus)
- RPL5 (ribosomal protein L5)
- LIMA1 (LIM domain and actin binding 1)
- RPL19 (ribosomal protein L19)
- HSPG2 (heparan sulfate proteoglycan 2)
- MYH9 (myosin heavy chain 9)
- RPL36 (ribosomal protein L36)
- FTL (ferritin light chain)
- ADAMTS6 (ADAM metallopeptidase with thrombospondin type 1 motif 6)
- RPL8 (ribosomal protein L8)
- RPS5 (ribosomal protein S5)
- SLC35F3 (solute carrier family 35 member F3)
